CPC006 JHUEM2 6H-quinacrine dihydrochloride dihydrate-10.0
Homo sapiens, Enrichr library LINCS L1000 Chem Pert

Set type: genes differentially expressed after treatment with a drug or compound
Resource: https://clue.io/

Up-regulated or higher (93):
- ACAA2 (acetyl-CoA acyltransferase 2)
- ACOX1 (acyl-CoA oxidase 1)
- AGER (advanced glycosylation end-product specific receptor)
- AKTIP (AKT interacting protein)
- ANK2 (ankyrin 2)
- APAF1 (apoptotic peptidase activating factor 1)
- APOE (apolipoprotein E)
- APOOL (apolipoprotein O like)
- ARHGAP19 (Rho GTPase activating protein 19)
- ARHGAP33 (Rho GTPase activating protein 33)
- ATP8B2 (ATPase phospholipid transporting 8B2)
- ATP9A (ATPase phospholipid transporting 9A)
- ATXN2L (ataxin 2 like)
- BAIAP3 (BAI1 associated protein 3)
- BCLAF1 (BCL2 associated transcription factor 1)
- BICD2 (BICD cargo adaptor 2)
- CAD (carbamoyl-phosphate synthetase 2, aspartate transcarbamylase, and dihydroorotase)
- CCND2 (cyclin D2)
- CD68 (CD68 molecule)
- CDK10 (cyclin dependent kinase 10)
- CDY1 (chromodomain Y-linked 1)
- CHRNA2 (cholinergic receptor nicotinic alpha 2 subunit)
- COMMD8 (COMM domain containing 8)
- COPZ1 (coat protein complex I subunit zeta 1)
- COX7A2 (cytochrome c oxidase subunit 7A2)
- COX7B (cytochrome c oxidase subunit 7B)
- CROCCP3 (CROCC pseudogene 3)
- DICER1 (dicer 1, ribonuclease III)
- DKFZP434A062 (uncharacterized LOC26102)
- DPT (dermatopontin)
- DTX2 (deltex E3 ubiquitin ligase 2)
- DYRK2 (dual specificity tyrosine phosphorylation regulated kinase 2)
- ECEL1 (endothelin converting enzyme like 1)
- FAM234B (family with sequence similarity 234 member B)
- FERMT2 (FERM domain containing kindlin 2)
- FTSJ1 (FtsJ RNA 2'-O-methyltransferase 1)
- GAR1 (GAR1 ribonucleoprotein)
- GYG2 (glycogenin 2)
- H2BC8 (H2B clustered histone 8)
- HAVCR1 (hepatitis A virus cellular receptor 1)
- HNRNPA3 (heterogeneous nuclear ribonucleoprotein A3)
- HTR3A (5-hydroxytryptamine receptor 3A)
- IDH3A (isocitrate dehydrogenase (NAD(+)) 3 catalytic subunit alpha)
- IGHM (immunoglobulin heavy constant mu)
- IL13RA1 (interleukin 13 receptor subunit alpha 1)
- IL16 (interleukin 16)
- IL22RA1 (interleukin 22 receptor subunit alpha 1)
- ITGA2B (integrin subunit alpha 2b)
- ITPR1 (inositol 1,4,5-trisphosphate receptor type 1)
- JUN (Jun proto-oncogene, AP-1 transcription factor subunit)
- KAT7 (lysine acetyltransferase 7)
- KCNK7 (potassium two pore domain channel subfamily K member 7)
- KCNMA1 (potassium calcium-activated channel subfamily M alpha 1)
- KHDRBS3 (KH RNA binding domain containing, signal transduction associated 3)
- KIF22 (kinesin family member 22)
- KRIT1 (KRIT1 ankyrin repeat containing)
- LHFPL6 (LHFPL tetraspan subfamily member 6)
- LILRB3 (leukocyte immunoglobulin like receptor B3)
- LRIG2 (leucine rich repeats and immunoglobulin like domains 2)
- MPP3 (MAGUK p55 scaffold protein 3)
- MTCL1 (microtubule crosslinking factor 1)
- MTMR7 (myotubularin related protein 7)
- NEU2 (neuraminidase 2)
- NOX1 (NADPH oxidase 1)
- NR3C2 (nuclear receptor subfamily 3 group C member 2)
- NRP1 (neuropilin 1)
- OGG1 (8-oxoguanine DNA glycosylase)
- P2RY14 (purinergic receptor P2Y14)
- P2RY2 (purinergic receptor P2Y2)
- PCLAF (PCNA clamp associated factor)
- PIK3C3 (phosphatidylinositol 3-kinase catalytic subunit type 3)
- PRKCI (protein kinase C iota)
- PRPF18 (pre-mRNA processing factor 18)
- PRY (PTPN13 like Y-linked)
- PTPRF (protein tyrosine phosphatase receptor type F)
- RAD50 (RAD50 double strand break repair protein)
- RBCK1 (RANBP2-type and C3HC4-type zinc finger containing 1)
- REEP4 (receptor accessory protein 4)
- RPA1 (replication protein A1)
- SEC63 (SEC63 protein translocation regulator)
- TAF1A (TATA-box binding protein associated factor, RNA polymerase I subunit A)
- TCF12 (transcription factor 12)
- TCF3 (transcription factor 3)
- TCP10L (t-complex 10 like)
- TEAD3 (TEA domain transcription factor 3)
- TFDP2 (transcription factor Dp-2)
- ULK2 (unc-51 like autophagy activating kinase 2)
- WFDC8 (WAP four-disulfide core domain 8)
- ZKSCAN4 (zinc finger with KRAB and SCAN domains 4)
- ZNF93 (zinc finger protein 93)
- ZNRF4 (zinc and ring finger 4)
- ZRSR2 (zinc finger CCCH-type, RNA binding motif and serine/arginine rich 2)
- ZSCAN2 (zinc finger and SCAN domain containing 2)

Down-regulated or lower (87):
- AASS (aminoadipate-semialdehyde synthase)
- ACO2 (aconitase 2)
- ADAM23 (ADAM metallopeptidase domain 23)
- ADH5 (alcohol dehydrogenase 5 (class III), chi polypeptide)
- AHNAK (AHNAK nucleoprotein)
- ALX3 (ALX homeobox 3)
- ANKRA2 (ankyrin repeat family A member 2)
- AP3S2 (adaptor related protein complex 3 subunit sigma 2)
- ARHGAP25 (Rho GTPase activating protein 25)
- ARHGAP26 (Rho GTPase activating protein 26)
- ARID5B (AT-rich interaction domain 5B)
- ARRB2 (arrestin beta 2)
- ATP2B2 (ATPase plasma membrane Ca2+ transporting 2)
- ATP8B4 (ATPase phospholipid transporting 8B4 (putative))
- ATXN7L1 (ataxin 7 like 1)
- BAIAP2 (BAR/IMD domain containing adaptor protein 2)
- BCAM (basal cell adhesion molecule (Lutheran blood group))
- BMP7 (bone morphogenetic protein 7)
- BNC2 (basonuclin zinc finger protein 2)
- BNIP3L (BCL2 interacting protein 3 like)
- BTG3 (BTG anti-proliferation factor 3)
- C6orf47 (chromosome 6 open reading frame 47)
- CA12 (carbonic anhydrase 12)
- CA4 (carbonic anhydrase 4)
- CALM1 (calmodulin 1)
- CALML4 (calmodulin like 4)
- CALML5 (calmodulin like 5)
- CASKIN2 (CASK interacting protein 2)
- CCDC40 (coiled-coil domain 40 molecular ruler complex subunit)
- CCHCR1 (coiled-coil alpha-helical rod protein 1)
- CCNC (cyclin C)
- CCND3 (cyclin D3)
- CD84 (CD84 molecule)
- CDC14B (cell division cycle 14B)
- CDKN2A (cyclin dependent kinase inhibitor 2A)
- CEBPZ (CCAAT enhancer binding protein zeta)
- CENPC (centromere protein C)
- CLINT1 (clathrin interactor 1)
- CRB1 (crumbs cell polarity complex component 1)
- CRBN (cereblon)
- CTNND1 (catenin delta 1)
- DDX19A (DEAD-box helicase 19A)
- DNAH17 (dynein axonemal heavy chain 17)
- DNAH6 (dynein axonemal heavy chain 6)
- DOP1A (DOP1 leucine zipper like protein A)
- DRAP1 (DR1 associated protein 1)
- EDNRB (endothelin receptor type B)
- EED (embryonic ectoderm development)
- EGFR (epidermal growth factor receptor)
- EML3 (EMAP like 3)
- ENPP1 (ectonucleotide pyrophosphatase/phosphodiesterase 1)
- FNBP1 (formin binding protein 1)
- FOXG1 (forkhead box G1)
- FUT3 (fucosyltransferase 3 (Lewis blood group))
- GABRA4 (gamma-aminobutyric acid type A receptor subunit alpha4)
- GAPDH (glyceraldehyde-3-phosphate dehydrogenase)
- GGTLC2 (gamma-glutamyltransferase light chain 2)
- GRB10 (growth factor receptor bound protein 10)
- GTF2E2 (general transcription factor IIE subunit 2)
- GTF3A (general transcription factor IIIA)
- HDAC6 (histone deacetylase 6)
- HEG1 (heart development protein with EGF like domains 1)
- HFE (homeostatic iron regulator)
- HOXA11 (homeobox A11)
- HPRT1 (hypoxanthine phosphoribosyltransferase 1)
- IFNA2 (interferon alpha 2)
- JADE2 (jade family PHD finger 2)
- LIPA (lipase A, lysosomal acid type)
- NMT1 (N-myristoyltransferase 1)
- NNT (nicotinamide nucleotide transhydrogenase)
- NOP14-AS1 (NOP14 antisense RNA 1)
- NRG1 (neuregulin 1)
- PSMB10 (proteasome 20S subunit beta 10)
- PSMD2 (proteasome 26S subunit ubiquitin receptor, non-ATPase 2)
- PSPH (phosphoserine phosphatase)
- PTPN6 (protein tyrosine phosphatase non-receptor type 6)
- SGCB (sarcoglycan beta)
- SH3BP5 (SH3 domain binding protein 5)
- SPAG7 (sperm associated antigen 7)
- STAT5B (signal transducer and activator of transcription 5B)
- TCERG1 (transcription elongation regulator 1)
- TMEM97 (transmembrane protein 97)
- UBQLN2 (ubiquilin 2)
- ZMYM2 (zinc finger MYM-type containing 2)
- ZNF821 (zinc finger protein 821)
- ZNF83 (zinc finger protein 83)
- ZNF862 (zinc finger protein 862)
